# Lead(IV) Acetate-200 mg/kg in Saline-Rat-Spleen-0.25d

Organism: Rattus norvegicus
Source: Enrichr library DrugMatrix
Set type: genes differentially expressed in rat or human cells and tissues after a compound
Resource: https://ntp.niehs.nih.gov/drugmatrix/

Up-regulated or higher (314):
Cd37, Hmox1, Acyp1, Arhgap45, Dhrs1, Pbx2, Ptpn18, Wbp2, Fcgr3a, Btg2, Oxa1l, Khk, Mbtps1, Adgre5, Rrp7a, Ubr4, Plcg1, Tagln, Stk38, Nr1h3, Pttg1ip, Rpl12, Lrp1, Zfp384, Itgb2,
Jup, Nop58, Clic2, Arfgef1, Eif3g, Use1, Ctsz, Stk10, Adora3, Id3, Cd47, Lcp1, Fgl2, Slu7, Creg1, Gsta2, Cybc1, Pan3, Ldha, Acta2, Rab11b, Fabp4, Ctss, Cdc42, Pnrc2,
Tubb4b, Gstt3, Rpl10a, Tubb5, Myo1g, Lamp1, Cd63, Gpsm3, Ltbp4, Puf60, Nudt21, Bms1, Fermt3, Deaf1, Akr1a1, Septin9, Sdcbp, Rps15, Nkg7, LOC641523, Gstp1, Lsp1, Fth1, Drosha, Vsir,
Flna, Hadh, Katnbl1, S100a4, Mllt6, Sft2d1, Alas2, Ctbp1, Mob1a, Ttyh3, Ppdpf, Lbr, Lyz2, Mbd3, Map2k5, Tmem41a, Grn, Mrps18b, Gga3, Il2rg, Sp140, C1qc, Sdf2l1, Vps51, Vps36,
Abcb10, Ripk3, Mpc1, Degs1, Arhgef7, Cabin1, Csde1, C1qa, Vim, Tmed10, RT1-Da, RGD1561181, Lck, Nlgn2, Apoe, Glmp, Kansl2, Prdx1, Unc93b1, Urah, Rab8b, Coro7, C1qb, Sdhb, Cfl1,
Hip1r, Atp6v1c1, Pnpla2, Bcr, Tram1, Pgls, Npy, Helz, Mmp2, Cxcl10, Ctdsp1, Prf1, Coro1b, Marcksl1, Rasa3, Septin1, Aif1, Hspa8, Creld2, Crebbp, Cox7a2l, Rgr, Zcchc7, Serp1, Gda,
Cpt1a, Copb2, Dock8, Fcmr, Smco4, Phldb1, Nap1l4, Cuta, Cnpy3, Dynll1, Prg2, Asns, Cavin3, Rpl29, Aldh3a2, Tnip1, Srsf5, Map3k12, Syk, Cxcl12, Rmnd5a, Tpm4, Lamtor1, Ccl5, Psmb10,
Arid1a, Ypel3, Psmd3, Fads1, Snx3, Stmp1, Nherf1, Kcna2, Ets1, Cotl1, Niban2, Arap1, Plac8, Gar1, Acp5, Slc12a7, Clu, Rai14, Lgals3bp, Sparc, Irf5, Gbp2, Glyr1, Arhgef18, Rnf10,
Fcna, Bloc1s2, Il16, Rpp30, Slc45a3, Inpp5d, Selenop, Tmem176a, Dnase1l3, Col4a1, Vcam1, Nisch, Brd2, Pgap6, Ppp1ca, Hcfc1r1, Nop53, Tns1, Myh9, Rarres2, Aldh16a1, Dhrs11, Coa5, Plec, Rac1,
Vps29, Cnot8, Tmem14c, Dennd4b, Banf1, Notch1, Clec4a3, Arhgdib, Tbca, Copa, Myo9b, Scamp2, Brd4, Ppp2cb, Atp5mc2, Fbln5, Fbxw11, Prph, Spic, Gars1, Hnrnpf, Capn15, Samm50, Rassf5, Smim29,
Psmd13, Elmo2, Unc45a, Rhog, Npm1, Gtpbp2, Htra1, Tob2, Scamp4, LOC366772, Chd3, Fam111a, Gpnmb, Psme1, LOC100910973, Ramp2, Ndufs7, Cd8b, Slc48a1, Hck, Chkb, Glod5, Clic5, Pgghg, Prex1,
Rpl10, Pts, Pkib, Ube2z, Maf, Fmnl1, Stat3, Snw1, Erp29, Cnp, Ppp1r18, Idh3g, Mgat3, Atp1b1, Ppp1cc, Eva1b, Txndc15, Acadvl, Ostf1, Ghdc, Fnbp4, Trim28, Ywhah, Tyrobp, Hipk1,
Slc25a3, Shank3, Psmb7, S100a9, Srrm2, Znrf1, Tor1aip1, Pycard, Srd5a3, Wipf1, Ptp4a3, Irf1, Ldhb, Eln

Down-regulated or lower (286):
Abcb6, Abhd8, Abi3bp, Acaa2, Actl6a, Adamtsl4, Adss2, Alad, Alox15, Alpk3, Ankrd10, Ankrd13c, Anp32e, Ap2m1, Arf4, Arid2, Arl8b, Asic3, Atg12, Atp5f1a, Atp5mf, Atp6ap2, Atp6v1a, B3GNT1, Baat,
Bckdhb, Bpgm, Brox, Btf3, Bzw2, C17h6orf62-ps1, C1h9orf40, C1qbp, C9h2orf69, Ca2, Calm3, Carhsp1, Casp2, Ccl6, Ccna2, Ccz1, Cd36, Cd74, Cdc50a, Cdk1, Cdk11bl1, Cdkn2c, Cdv3l1, Cept1, Chst10,
Chst12, Churc1, Ciao2b, Cib1, Cisd1, Ckap5, Clpx, Cltc, Cnot10, Cops4, Cr1l, Cstb, Cul3, Cxcl11, Dapk1, Ddx6, Dnaja2, Dnajc8, Dnajc9, Dusp7, Dync1i2, Ece1, Eef1b2, Eef1e1, Eef1g,
Efr3a, Eif3h, Eif4e, Eif5, Emb, Fam174a, Fam3a, Fam98a, Farsb, Fbh1, Fbxo7, Fbxo9, Fcgrt, Fech, Fen1, Fundc1, G3bp2, Gabarap, Gata1, Gdi2, Ggh, Gins1, Gle1, Glul, Gmfg,
Gripap1, Gsr, Guk1, Haus4, Hdac1, Hemgn, HIAT1, Hmga2, Hmgn1, Hnrnpk, Hnrnpm, Hprt1, Hrg, Hspe1, Ibsp, Immt, Inhbe, Irf9, Itpa, Ivns1abp, Jchain, Kel, Kmt2c, Kti12, Lage3,
Ldhal1, Lig1, LOC120102456, LOC685548, LOC690109, Lsm5, Ltap1, Ltv1, Lyl1, Macroh2a1, Mag, Marcks, Med25, Memo1, Mgmt, Mier1, Mki67, Mkrn1, Mmp14, Morc3, Mrfap1, Mrps5, Msl1, Mta2, Nap1l1,
Ndufa5, Ndufb11, Nifk, Nipsnap3a, Nme2, Notch2, Npc2, Nsmaf, Nup107, Nxt1, Otud4, Pacc1, Paics, Pcbp1, Pdcd6ip, Pfdn5, Phb2, Pklr, Plin3, Sag, Polr2g, Pon2, Popdc2, Ppa1, Ppp2r5c,
Prc1, Prelid1, Prps1, Prr13, Psma6, Psmc2, Ptcd3, Ptpa, Ptpn6, Rab6a, Racgap1, Ran, Rbbp7, Rbis, Rbm10, Rfc1, RGD1563521, Rnps1, Rpl23, Rpl32, Rpl35a, Rpl39, Rpl6, Rps11, Rps19,
Rps20, Rps8, Rpsa, Rrm1, Rsad2, Samd9, Sec11a, Selenof, Selenoh, Serbp1, Sert1, Shisa5, Shmt2, Sirt7, Slc20a2, Slc30a9, Slc40a1, Slc4a1, Slc7a12, Slpi, Smap2, Snrnp27, Snrpb, Snrpel1, Snx5,
Sod1, Son, Spon2, Spop, Sptbn1, Ssr2, St3gal6, Stap1, Stmn1, Stradb, Stt3b, Sub1, Sumo3, Tacr1, Taldo1, Tardbp, Tceal8, Tcf7, Tcp1, Tcp11l2, Tent2, Tfrc, Tgfbr1, Thada, Timm23,
Tmcc2, Tmed7, Tmed9, Tmem263, Tmpo, Top1, Tprg1l, Tpt1, Trappc13, Tsc22d4, Txn1, Txnip, Uba2, Ube2f, Ube2j2, Ube2v2, Ubl3, Ubr7, Ufl1, Uqcrh, Urod, Usp14, Usp33, Vdac3, Vdr,
Vegfa, Vipr1, Vps72, Wdr13, Xpo7, Ybx3, Ypel4, Yrdc, Zfand6, Zfc3h1, Zup1
